# LJP006 HS578T 3H-GSK-1059615-10

Organism: Homo sapiens
Source: Enrichr library LINCS L1000 Chem Pert
Set type: genes differentially expressed after treatment with a drug or compound
Resource: https://clue.io/

Up-regulated or higher (55):
ANKRD10, ANKRD36B, BTG2, CCL18, CCNG2, CEACAM6, CFD, CHI3L1, COL14A1, CPE, CYP1B1, DCN, DPT, DSP, EFEMP1, F13A1, FRZB, G0S2, GDF15, GUSBP11, HACD3, HES1, ID4, IER3, IGHD,
IGHM, IGKC, IGKV1-5, IGKV4-1, JCHAIN, KDM3A, KLHL21, LGALS3, LMO3, LTF, LUM, MMP9, MXRA5, NOX4, OGN, POU2AF1, PTPN13, RALGDS, RBP4, S100P, SDC2, SELENOP, SOX4, SPARCL1, STON1,
STX1A, THBS1, VTCN1, WWTR1, XIST

Down-regulated or lower (25):
- ATP1B1 (ATPase Na+/K+ transporting subunit beta 1)
- CCND1 (cyclin D1)
- CCND3 (cyclin D3)
- CDC25A (cell division cycle 25A)
- CXCL10 (C-X-C motif chemokine ligand 10)
- CXCL11 (C-X-C motif chemokine ligand 11)
- DDX3Y (DEAD-box helicase 3 Y-linked)
- EIF5A (eukaryotic translation initiation factor 5A)
- EMX2 (empty spiracles homeobox 2)
- ERAP2 (endoplasmic reticulum aminopeptidase 2)
- ETV5 (ETS variant transcription factor 5)
- FOSL1 (FOS like 1, AP-1 transcription factor subunit)
- GNAS (GNAS complex locus)
- HMGCS1 (3-hydroxy-3-methylglutaryl-CoA synthase 1)
- KDM5D (lysine demethylase 5D)
- KLK10 (kallikrein related peptidase 10)
- KLK11 (kallikrein related peptidase 11)
- LRRC59 (leucine rich repeat containing 59)
- PHB1 (prohibitin 1)
- PHLDA1 (pleckstrin homology like domain family A member 1)
- PI3 (peptidase inhibitor 3)
- PKM (pyruvate kinase M1/2)
- RRS1 (regulator of ribosome synthesis 1)
- S100A8 (S100 calcium binding protein A8)
- SPP1 (secreted phosphoprotein 1)
